# Gde3 Release Soluble Cntfrα GSE135819 1

Organism: Mus musculus
Source: Enrichr library RNAseq Automatic GEO Signatures Mouse
Set type: genes differentially expressed between conditions of a GEO RNA-seq study

Up-regulated or higher (250):
Abcg1, Neurl3, Sp110, Bmp6, Arhgap45, Oas2, Dhrs3, Plau, Blvrb, Irf8, Tor3a, Sipa1, P2ry6, Slc12a7, Slc11a1, Hic1, Sh3bp2, Arhgef17, Ifit1bl1, Ifi30, Ccl9, Adam8, Tmc8, Efhd2, Tlr9,
Hmgb1-ps2, H3c10, Slc37a2, Slc4a2, Gm10557, Pik3cd, H2bc22, Igf1, Cyba, Coq8b, Mertk, Ptpn6, Fcgr1, Tlr1, Gna15, Sash3, Itgam, Hcls1, Slc25a45, Treml6, Amd-ps3, Ptger2, Ifi47, Ifi209, Ctsh,
Vim, Ifi211, Ikbke, Pgap2, Was, Gm21985, Rasl2-9, Lcp1, Nes, Hapln2, Trim34a, Gm10291, Myof, Dab2, Lyn, Adap2, Csf1r, H3c2, Evi2a, Arhgdib, Trim47, AB124611, Apbb1ip, Ugt1a6b, Npas4,
Zc3h12d, Sp100, Pik3ap1, Smg9, Nfkb2, Notch2, Laptm5, Pik3r6, Mrps6, Fyb1, Mtmr11, Gm14686, Cxcl16, Gm4366, Inpp5d, Cd82, Fnbp1, Magt1, Susd3, Dysf, Nckap1l, Icam1, Card19, C3ar1, Il17ra,
Gm12112, Cd52, Rps4l, Madcam1, Itgb5, Gm12182, Selenop, Gngt2, Rhbdf2, Gm4202, Lilrb4a, Cd180, Tmed2b, Arap3, Ubtd1, Tmem140, Gpx8, Slc39a4, Stxbp2, Gm15459, Slc48a1, Mapk13, Evi2b, Rbm3-ps, Hmox1,
Arhgap30, Wdfy4, Pira2, H2-K1, Slc40a1, Gvin4, Serpinh1, Fermt3, Zbp1, Tmem88, Slamf6, Tcirg1, Unc5b, Mc1r, Dennd1c, Sirpa, C1qc, Stab1, Yy2, Lgmn, Plec, Tmem37, Lipa, Tmem106a, Gm10774,
Aif1, Rac2, Tyrobp, Lilrb4b, Cebpa, Dock8, Cdv3-ps, C5ar2, Plekho2, Anxa3, Mafb, Vsir, Bin2, AI607873, Creg1, Tor4a, Gm3755, Tifab, Gm20900, Cd48, Pirb, Ldlrap1, Tgfb1, Gm8502, Slc8b1,
Lrrk1, Prkcd, Spi1, H4c4, Col5a3, Selplg, Ptk2b, Myo1g, Gm29288, Ca2, Hck, Clec7a, Alox5ap, Cd37, Il1b, Fcer1g, Ehbp1l1, Hk3, Tnfaip2, Apoc1, Slc7a7, Ncf2, Snx20, Cd300lb, Pdgfb,
Rgs14, Fli1, Gm10036, Cyth4, Myo1f, Cd68, Gm45234, Apobr, Abcc3, Fgd2, Fcrl1, Nfkbia, Elf4, Creb3l4, Tapbp, Mef2b, Gbp3, Zfp819, Lrrc25, Birc3, Aldh2, Renbp, Rps2-ps13, Ptgs1, C1qa,
Naip5, Fcgr2b, Aloxe3, Il10rb, Lrp4, Unc93b1, Msr1, Gm11841, Irf5, Gm21769, Rps13, Ctsd, Ccdc88b, Ncf1, Pdlim4, Tgfbr2, C1qb, Sh3tc1, Gm9027, Pik3r5, Lgals3bp, Stat6, Ankrd66, Plcb2, Ehd4

Down-regulated or lower (248):
Abhd15, Acsl3, Acss2, Acta1, Acvr2a, Adam28, Adam5, Adamts5, AF529169, Agtr2, Ahr, Aldh1b1, Anks1b, Ap1s2, Apobec3, Arl4a, Arxes2, AW822252, B3gnt5, Bbs7, Bhmt2, Bicd1, Ca8, Cacna2d2, Cadm2,
Calm2, Camsap2, Capza1-ps1, Cask, Cckar, Cckbr, Ccne2, Cdh12, Cdkn1c, Celf2, Cep15, Cetn2, Chm, Chmp2b, Chrm2, Chrna5, Cntn4, Coprs, Cops2, Cort, Csmd3, Cul3, Cul5, Cyp2j6, Cyp39a1,
Dach2, Dcst2, Dcx, Dennd5b, Dner, Duxbl1, Ect2l, Edil3, Elavl2, Elavl4, Eln, Epcip, Eri1, Esr1, Etv1, Fbxo11, Fbxo24, Fchsd2, Fgf5, Flrt3, Frmd3, Gabrb3, Gdap1, Gdf11, Gm10039,
Gm10330, Gm12161, Gm14326, Gm20458, Gm20708, Gm20715, Gm21969, GM28048, Gm37240, Gm4204, Gm42672, Gm5857, Gm6180, Gm6430, Gm6480, Gm7816, Gm8250, Gm9252, Gm9923, Gnal, Gng2, Gpr17, Gprin3, Grik1, Grik2,
Hoxa13, Hsbp1l1, Hycc2, Ier3ip1, Igf2bp3, Igflr1, Itgbl1, Kcna4, Kcnd2, Kcnh7, Kcnip3, Kcnq3, Khdrbs2, Kif28, Kifap3, Kit, Klf8, Klhl24, Krt80, Lbhd1, Ldb2, Lhfpl3, Lin7a, Lmx1a, Lrch2,
Lrfn5, Lrrn1, Lrrtm4, Luzp2, Lyrm9, Lzts1, Macrod2, Map7d2, Marchf11, Mgll, Mgp, Micu3, Miga1, Mindy2, Mmgt1, Mmp16, Mob1b, Mybpc1, Nalcn, Nap1l5, Necab3, Neu4, Nkrf, Nova1, Nr3c2,
Nsmce4a, Ogn, Olfml2a, Omg, Osr2, Pak3, Pakap, Pcdha11, Pcdha4, Pcdhac1, Pcdhac2, Pcdhb19, Pcdhga6, Pcdhga7, Pclaf, Pcmtd1, Pcnp, Pggt1b, Phf20, Pik3r1, Plac9, Pld5, Plppr5, Ppp1cb, Ppp1r17,
Prdm8, Prkar2b, Prkg2, Ptpn3, Ptprr, Pxylp1, Rad18, Ralyl, Rbm12, Rbx1-ps, Reep1, Rfx7, Rgs7bp, Rmi1, Ro60, RP24-78F23.1, Rpl10-ps6, Rpl15-ps2, Rpl21-ps8, Rps13-ps1, Rps15a-ps8, Rsbn1, Runx2, Scn3b, Sfrp1,
Sfrp4, Sgip1, Sgk3, Slc16a14, Slc18a2, Slc38a4, Slc6a3, Slc7a14, Slco5a1, Snap25, Socs2, Sos1, Spry3, St8sia3, Stk32a, Syn2, Taf9b, Tafa1, Tal2, Tbpl1, Tmem254, Tmem255a, Tmx4, Tpt1-ps6, Trp73,
Trpc3, Trpc4, Ttll7, Ube2b, Ubxn2b, Ulk2, Vstm2a, Vstm5, Vxn, Xk, Xkr4, Zbtb33, Zfp1003, Zfp273, Zfp37, Zfp389, Zfp667, Zfp748, Zfp759, Zfp800, Zfp808, Zfp992, Zxdb

Study: GSE135819
